# CPC005 HT29 24H-fluphenazine dihydrochloride-10.0

Organism: Homo sapiens
Source: Enrichr library LINCS L1000 Chem Pert
Set type: genes differentially expressed after treatment with a drug or compound
Resource: https://clue.io/

Up-regulated or higher (32):
- BBLN (bublin coiled coil protein)
- CLTA (clathrin light chain A)
- PROS1 (protein S)
- CHN2 (chimerin 2)
- CIZ1 (CDKN1A interacting zinc finger protein 1)
- BMAL1 (basic helix-loop-helix ARNT like 1)
- CLBA1 (clathrin binding box of aftiphilin containing 1)
- GATD3 (glutamine amidotransferase class 1 domain containing 3)
- CCZ1 (CCZ1 vacuolar protein trafficking and biogenesis associated)
- CSF2RA (colony stimulating factor 2 receptor subunit alpha)
- POLD4 (DNA polymerase delta 4, accessory subunit)
- GHR (growth hormone receptor)
- SMC1A (structural maintenance of chromosomes 1A)
- CASP6 (caspase 6)
- ADH5 (alcohol dehydrogenase 5 (class III), chi polypeptide)
- IFT74 (intraflagellar transport 74)
- CFP (complement factor properdin)
- NOTCH1 (notch receptor 1)
- CREB1 (cAMP responsive element binding protein 1)
- C1orf56 (chromosome 1 open reading frame 56)
- ACTL7A (actin like 7A)
- DSG2 (desmoglein 2)
- CACYBP (calcyclin binding protein)
- C5 (complement C5)
- ASMTL (acetylserotonin O-methyltransferase like)
- NOLC1 (nucleolar and coiled-body phosphoprotein 1)
- AKR1C2 (aldo-keto reductase family 1 member C2)
- PLS1 (plastin 1)
- BATF (basic leucine zipper ATF-like transcription factor)
- HESX1 (HESX homeobox 1)
- AOX1 (aldehyde oxidase 1)
- BLOC1S1 (biogenesis of lysosomal organelles complex 1 subunit 1)

Down-regulated or lower (9):
LILRB3, IL16, BRAP, JMJD6, DTNA, HES1, DHDDS, NFX1, GP9
